BA-77-US35_0.01uM
Homo sapiens, Harmonizome dataset NIBR DRUG-seq U2OS MoA Box Gene Expression Profiles

Dose=0.01uM, 2-(3,5-dimethoxybenzoyl)-N-(1-naphthyl)hydrazinecarboxamide, Drugs Acting on Orphan G-Protein Coupled Receptors (GPR);GPR139 agonist targeting GPR139 (Novartis, 3376937)

Link: https://pubchem.ncbi.nlm.nih.gov/compound/3376937
Set type: drug perturbation
Association: gene-drug perturbation associations by differential expression of gene following drug perturbation
Measurement: gene expression by RNA-seq

Decreased expression (1):
GLYCTK
